ZNF883
Homo sapiens, CM4AI KOLF21J CRISPRi Gene Perturbation Atlas, Harmonizome

Up-regulated genes (267):
SH2D4B, ZNF443, EIF4E1B, THAP1, VARS1, CDC42EP3, GPX3, GPR179, XKR5, TMEM275, CNGA4, DIO3, NEUROD4, SCNN1D, DMWD, MISP3, ETV7, ZW10, FAM163A, DBNL, SCRIB, NXPH1, PDILT, B3GALT4, TMEM52B,
FOLR2, ITGB3, CFAP184, GIP, CALHM5, NRF1, CDKN2A, OLAH, FGD2, STEAP2, PRR18, MCTP2, SLC6A18, ZNF70, PSCA, CEBPB, PSD2, TRHR, OR51A7, ACP4, SLC17A8, STARD6, ELMOD3, NXF3, FOXJ3,
INSRR, CSRP3, CBLB, MAP4K2, SLC25A41, TTC24, LMOD2, PXDC1, STX1A, EMCN, CLDN16, TNFSF9, APOC2, TMEM202, GATA1, PRICKLE4, ACBD5, NR1I3, HMX3, RAB36, C20orf144, OR2A5, GPKOW, HNRNPH3, ACO2,
EXOC2, DDX53, PIBF1, PRTN3, TREH, ALG10B, ZNF718, TBC1D3L, SMTNL1, COPS7A, DIRAS2, BANF2, CYP2C18, OLIG1, ARIH1, APOL6, LRTM1, ROPN1, ZKSCAN1, ANXA10, ZMYND10, TTC9B, P2RY13, C6orf58, ACADL,
EXOG, PLA2G5, RNF103, MRNIP, ATP9B, GSG1, ANXA8, SPATA33, NDUFAF3, CABCOCO1, DSG3, CTNNBIP1, FRG1, ARMH2, ZNF662, STK32C, PLEKHB2, SHOX2, DGCR6, DEGS1, ZNF292, CDH10, GPRC5C, PCDHB1, RGPD3,
LPA, C4orf50, SPRR2F, TRIM11, CSTA, CLIC2, CHMP6, GRAMD1A, GANC, SNX33, SPAM1, SPINK6, BMPR2, CDH22, SGCA, EGR3, ZNF638, PLPP4, RHCG, IL5, WDR82, GRIN1, SERPINA10, ID4, GH2,
HSPB9, RRS1, CCDC83, PKDREJ, REELD1, KCNS2, TMPRSS3, KCNE4, ZFP92, GPR137B, SPATA21, ZNF648, EPS8L2, GPR26, PF4V1, PRG2, AGPAT4, CCDC59, MAP3K19, CLEC9A, PRSS55, SLC22A13, VSTM2B, PXT1, SPDYE2B,
ANGPTL5, EMSY, SLC35G5, NKX6-2, UPB1, GPRASP3, PTH1R, HTR3E, MMGT1, ELOVL2, PVALEF, CPA3, PPBP, KCNK4, TRIML1, MINDY4B, SERPINB10, USP26, NAT9, ABO, PLPPR2, TREM2, GREM1, DAO, SLC4A1,
ANGPTL3, TUBA4B, ACTR2, CXorf65, NUDT18, HLA-DQA1, MRC1, SLC7A13, ASMT, CCDC27, SIPA1L3, ADGRE5, PNPLA1, TBC1D9B, PIP5K1B, TMEM235, RP9, GJA9, PRDM15, DCT, HSD17B13, CBX2, NXPH2, C2orf15, CD3E,
TCP11, PLEKHG7, COL8A2, GFAP, METRN, KCNV1, THAP4, SDR16C5, IFNE, PLA1A, ALOXE3, ZNF593OS, STAB1, GALNT15, CNTN6, TEDC1, PRRX1, GRXCR2, GPR101, IRX3, PTMS, MT1A, ZP2, SMIM38, H2AC7,
KRT7, SULT1C4, TEKT1, IRS2, DEFB108B, SVIL, CARD18, LY6S, L3MBTL3, ALDH3B1, BTN3A1, MS4A5, TRIM77, VSIG10L2, SMYD1, CFHR4, NPRL2
